Gene set: CRCGN015_MCF10A.WT.HP_24H:N02
Species: Homo sapiens
Database: Harmonizome dataset Carcinogenome Chemical Perturbation Carcinogenicity Signatures
Description: propyleneimine 34.93 um perturbation at 24 h in MCF10A.WT.HP (Carcinogenome)
Set type: small molecule perturbation
Association: gene-small molecule perturbation associations by differential expression of gene following small molecule perturbation
Measurement: gene expression by L1000 assay

Increased expression (28):
- RAB31 (RAB31, member RAS oncogene family)
- SNAP25 (synaptosome associated protein 25)
- WIF1 (Wnt inhibitory factor 1)
- HBA1 (hemoglobin subunit alpha 1)
- FKBP14 (FKBP prolyl isomerase 14)
- GATA2 (GATA binding protein 2)
- DYRK3 (dual specificity tyrosine phosphorylation regulated kinase 3)
- KIF5C (kinesin family member 5C)
- TCFL5 (transcription factor like 5)
- ST6GALNAC2 (ST6 N-acetylgalactosaminide alpha-2,6-sialyltransferase 2)
- KDM5D (lysine demethylase 5D)
- EIF1AY (eukaryotic translation initiation factor 1A Y-linked)
- STMN2 (stathmin 2)
- RPH3A (rabphilin 3A)
- MNAT1 (MNAT1 component of CDK activating kinase)
- MSRA (methionine sulfoxide reductase A)
- SV2B (synaptic vesicle glycoprotein 2B)
- HDGFL3 (HDGF like 3)
- SYT1 (synaptotagmin 1)
- DDX3Y (DEAD-box helicase 3 Y-linked)
- ATP6V1G2 (ATPase H+ transporting V1 subunit G2)
- SNAP91 (synaptosome associated protein 91)
- NEFM (neurofilament medium chain)
- GABRA1 (gamma-aminobutyric acid type A receptor subunit alpha1)
- CTNNAL1 (catenin alpha like 1)
- USP9Y (ubiquitin specific peptidase 9 Y-linked)
- ESF1 (ESF1 nucleolar pre-rRNA processing protein)
- MYO10 (myosin X)

Decreased expression (26):
ISOC1, WASHC4, ALAS1, KIF20A, NR2F6, CD81, SMC1A, PIK3C2B, USP9X, KDM5C, NUP88, BPHL, FNBP1L, MTERF3, PUDP, ETFB, TSTD1, KRT2, KDM6A, AADAC, GDF15, LOC124905557, CCN6, NFKBIA, ADGRG6,
MSN
